Set: menadione DB00170 mouse GSE23725 sample 2780
Species: Mus musculus
Database: Enrichr library Drug Perturbations from GEO
Study: GSE23725
Set type: genes differentially expressed after treatment with a drug or compound
Resource: http://www.ncbi.nlm.nih.gov/geo/

Up-regulated or higher (348):
Fundc1, Swi5, Vkorc1, Rps7, Hmgb3, Zranb2, Naca, Prdx3, C1qc, Mt1, Rps2, Capns1, Il2, Sdf2, Prim1, Rpl12, Rgs10, Rpl10, Vbp1, H1f0, Slc25a4, Btg4, Fcrl2, Gucy1a1, Ctsd,
Creg1, Fxyd1, Elmod2, Rpl8, Nrep, Glt8d1, Pdcd5, Col6a3, MARC2, Naa38, Kdelr2, Oat, Mcts1, Ogn, Gbp2, Lgals2, Itm2a, Ly86, Tmem256, Gpx8, Lsm3, Col1a2, Emc2, Sh3bgrl, Gm4076,
Mcfd2, Micu2, Bambi, Timm8b, Calml4, Serpinf1, Calr, Alad, Rbp1, Cst3, Foxl2os, Gdf9, Hexb, Gpbp1, Rpl21, Snrpd2, H3f5, Nap1l1, Ms4a7, Hsp90ab1, Oog1, Tmem98, Myl9, Hmgcs2, Hsp90b1,
Col1a1, Hadh, Rpl22, Rras2, Slc26a7, Lilrb4a, Chmp2a, Ndufs3, Tmem205, Ndufa5, Acaa2, Rcn2, Gm12508, Lyz2, Tmem176a, Cks2, Haus1, Mad2l1, Fkbp3, Arhgap20os, Slc40a1, Ctsb, Naalad2, Atp5pf, Tmem230,
Bicc1, Smim48, Glo1, Rplp0, Gm6402, Rpl14-ps1, Rps12-ps24, Pcolce, Dcaf12l1, Ifitm2, Hmgb1, Pip4p2, Arxes2, C1qtnf12, Tdrp, Cetn3, Ccnl2, Arln, Eif3m, Tmco1, Fau, Gm10293, Fbxw18, C3, Anxa1,
Krt19, Anapc13, Ranbp1, Rpl10a, Gm14419, Mdk, Cd74, Padi6, Pfn2, Mpeg1, Atp5mk, Rps10, Calm2, Ndufv2, Dppa5a, Gstm2, Tubb2a-ps2, Gpc3, Mrpl42, Atp6ap2, Cox6b2, Mrc1, Elobl, Pmp22, Vim, Uqcrh,
Idh3g, Pdgfc, Cyb5a, Sdhaf4, H2az1, Zc3hav1l, Lama2, Olfml3, Id3, Plagl1, Plac8, Smim15, Actr3b, Laptm4a, Nop10, Gm10709, Igf1, Gstp1, Phpt1, Anxa3, Rpa3, Fcgr3, Bcl2l10, Rpl32, Oosp1,
Hspe1, Impdh2, Grem2, Sparc, Gm5805, Acadm, Sema3c, Pigp, Cst12, Nedd4, Mrpl23, Rps14, Rnaset2b, Snrnp27, Ftl1, Cat, Ndufb5, Rpl18, Wfdc17, Eif3k, Lum, Eif3e, Tspan3, Fap, Npm1,
Crtap, Sub1, Mest, Ldhb, Tspan14, Cd36, Cacybp, Hspb1, Gm10221, Srsf3, Fabp5, Serpinb6a, B2m, Dynlt1a, Pcna, Cd68, Cnih1, Nenf, H3f3b, Srsf5, Mt2, Abracl, Lgals7, Rpl36al, Serf2,
Mid1ip1, Lgals3, Aldh1a2, Aldh9a1, Gas5, Hsd11b2, Gng10, Gm6793, Arl6ip1, Sec61g, Cox7a2, Dars1, Gm4596, Gm8225, Nme1, Xist, LOC100048552, Serpina3a, Hnrnpa3, Pdcd4, Nme2, Dcpp2, Dnajc15, Ppic, Htra1,
Hmgn2-ps1, LOC630855, Ankrd50, Myl6, Pgrmc1, Gabarap, H19, 2410006H16Rik, Mrps33, Gapdh, Rps24, Rcn1, Chchd1, Rpl17-ps10, Etfa, Tyrobp, Zfp422, Mgp, Lpl, H3f3a, Nedd8, Gm10269, Hpf1, Chchd2, Ftl2-ps,
Echs1, Skp1, Sh3bgrl3, Fbxw24, Tmem176b, Col5a2, Lgals9, Rbm3, Rabac1, Snx2, Serpina3g, Sparcl1, Hsbp1, Zp3, Srsf7, Zp1, Anxa5, Apoo, Rpl11, Ndufa6, Gatm, Hpgd, Ndufb3, LOC100505088, Fh1,
Gm2710, Rps19, Spcs1, Erdr1x, Akr1c14, Vps28, Tusc3, Poglut3, Selenop, Rps15, Reg3b, Psme1, Mfap4, Coxfa4, Immp1l, Ech1, Clk1, Man1a, Irs1, Rack1, Serping1, Angpt2, Rpl7, Mcm4, Mpc1,
Rpl6, Rtraf, Psap, Fcgr2b, Sptssa, Zfas1, Fbxw21, Fcer1g, Amhr2, Psmb7, Snrpd1, Snhg6, Cks1b, Kiz, Itih5, Dstn, Dmac1, LHFP, Gm4354, Psma4, Eif5a, Ube2d3

Down-regulated or lower (252):
1200015M12Rik, 1200016E24RIK, 2700079J08Rik, 3930401B19Rik, A130040M12Rik, Abcb1b, Abhd4, Actn4, Adh1, Aifm1, Akr1b1, Akr1b7, Akr1b8, Alyreffm10, Amfr, Ampd2, Ank, Antxr2, Aqp5, Arhgdia, Armcx2, Arrdc3, Atf5, Atp6v0b, Basp1,
Bax, BC094435, Bfsp1, Bhlhe40, Bmp2, Bms1, Bnip3, Bok, Brd2, Ca2, Camk2n1, Cd9, Cdkn1a, Cebpb, Cep170b, Chchd10, Chd3, Cited2, Ckb, Cmtm3, Cnn3, Col4a1, Col4a2, Colec11, Cox6a1,
Cpxm1, Ctbp1, Ctsh, Cxcl1, Cyc1, Cyp11a1, Dctn2, Dhcr7, Dusp1, Dvl1, E430024C06RIK, Edc4, Eef1a1, Egln3, Eif3b, Eif3d, Eif3g, Eif4enif1, Elovl5, Emilin2, Ephx2, Ereg, F2r, Fabp7, Fads1,
Fam50a, Fasn, Fdx1, Flot1, Fndc3b, Frmd6, Fzd1, Gcsh, Gem, Glg1, Gm11702, Gm13363, Gm13430, Gm14226, GM19420, GM20253, Gm9790, Gnb2, Gng12, Golga2, Got1, Gpx3, Gramd1b, Greb1, Hao2,
Hdgf, Hdc, Hk2, Hmga1b, Hs3st1, Hsd3b1, Hspa1b, Hycc1, Iars1, Idh1, Ier3, Ifitm1, Ifitm3, Igfbp5, Igkv6-23, Inha, Inhbb, Inpp5a, Inppl1, Iscu, Isyna1, Itgb5, Itm2c, Klf9, Klhl25,
Klhl42, Kmt2b, Kpna2, Krt8, Ldha, Lgi2, Lmo4, LOC100503611, Lonp1, Lrp10, Lsm14b, Lsm7, Ly6a, Macroh2a1, Bap1, Man2a1, Map2k1, Mcpt1, Mdfic, Mdh2, Mgat4b, Mmd, Mmp2, Mmp3, Morc2a,
Morf4l1-ps1, Mpzl1, Mrap, Mrps6, Ndrg2, Ndrg4, Ndufa13, Ndufv1, Neat1, Nectin2, Nherf1, Nlrp5, Nr4a1, Nudt4, Nupr1, P3h4, Pebp1, Penk, Pgam1, Pgbd5, Pgk1, Phf13, Pkm, Pla1a, Plod3,
Plpp3, Plxnd1, Polrmt, Prkar2b, Procr, Prpf8, Prpsap1, Prss35, R3hdm2, Rela, Rere, Rhbdf2, Cck, Rpl13a, Rpl23, Rpl23a, Rpl27a, Rpl38, Rpl39-ps1, Rps28, Rps6-ps4, S100a4, S100a6, S100g, Saa3,
Samsn1, Sars1, Sdc4, Sfrp2, Sfrp4, Sgk1, Spp1, Sidt2, Sipa1l2, Slc18a2, Slc23a2, Slc2a1, Slc39a7, Slc3a2, Slc4a2, Slc7a5, Slc7a8, Slco4a1, Snx17, Soat1, Sppl3, Sptan1, Srebf1, Srp68, Srrm2,
Srrt, Srsf9, Star, Stk25, Supt5, Tacc2, Tbc1d2b, Me1, Tmem45a, Tmem86a, Tnip1, Tns3, Tpm4, Trank1, Trp53inp1, Tsg101, Tuba1a, Ubc, Uba52, Ubr4, Ubr5, Vasn, Vasp, Vat1, Vmp1,
Wnt4, Zmat3
